Organism: Homo sapiens
Source: Enrichr library LINCS L1000 Chem Pert
Set type: genes differentially expressed after treatment with a drug or compound
Resource: https://clue.io/

Up-regulated or higher (40):
- AAK1 (AP2 associated kinase 1)
- ADGRE5 (adhesion G protein-coupled receptor E5)
- AGO2 (argonaute RISC catalytic component 2)
- AMDHD2 (amidohydrolase domain containing 2)
- ARID5B (AT-rich interaction domain 5B)
- ASRGL1 (asparaginase and isoaspartyl peptidase 1)
- ATP5F1D (ATP synthase F1 subunit delta)
- BCKDK (branched chain keto acid dehydrogenase kinase)
- CA14 (carbonic anhydrase 14)
- CARMIL1 (capping protein regulator and myosin 1 linker 1)
- CASP6 (caspase 6)
- CCKBR (cholecystokinin B receptor)
- CDH3 (cadherin 3)
- CDK13 (cyclin dependent kinase 13)
- CHD7 (chromodomain helicase DNA binding protein 7)
- CHD8 (chromodomain helicase DNA binding protein 8)
- CNOT6 (CCR4-NOT transcription complex subunit 6)
- CRB1 (crumbs cell polarity complex component 1)
- DDX19A (DEAD-box helicase 19A)
- DNTTIP2 (deoxynucleotidyltransferase terminal interacting protein 2)
- EIF4B (eukaryotic translation initiation factor 4B)
- GAR1 (GAR1 ribonucleoprotein)
- GOLGA2 (golgin A2)
- GOLGB1 (golgin B1)
- GYS1 (glycogen synthase 1)
- HADHA (hydroxyacyl-CoA dehydrogenase trifunctional multienzyme complex subunit alpha)
- IFNA2 (interferon alpha 2)
- ITGA2B (integrin subunit alpha 2b)
- NUSAP1 (nucleolar and spindle associated protein 1)
- P2RY14 (purinergic receptor P2Y14)
- PAGR1 (PAXIP1 associated glutamate rich protein 1)
- PDE4DIP (phosphodiesterase 4D interacting protein)
- PPP2R5D (protein phosphatase 2 regulatory subunit B'delta)
- RBCK1 (RANBP2-type and C3HC4-type zinc finger containing 1)
- SMNDC1 (survival motor neuron domain containing 1)
- STUB1 (STIP1 homology and U-box containing protein 1)
- TAF1A (TATA-box binding protein associated factor, RNA polymerase I subunit A)
- TCERG1 (transcription elongation regulator 1)
- UBQLN2 (ubiquilin 2)
- ZNF443 (zinc finger protein 443)

Down-regulated or lower (42):
KIF18B, MELK, DICER1, NRG1, COL6A1, PTK2, IGHM, LST1, NREP, RUVBL1, CPNE6, CALCRL, KDM4A, DHDDS, MTHFD2, GAPDH, ADAM18, CTDP1, ABCE1, CEP135, BPESC1, PPAN, PMEPA1, PDIA6, REEP4,
HFE, TUBB6, ALDH3B1, ANK1, KCNA3, ERN1, CTDSP1, ZYX, ZNF586, NEU2, LEPR, CORO1A, IGFBP2, HSPH1, SPRED2, CD2BP2, LHX2

Gene set: CPC006 RMUGS 6H-BRD-K43620258-80.0
